GINS1
Homo sapiens, CM4AI KOLF21J CRISPRi Gene Perturbation Atlas, Harmonizome

Up-regulated genes (320):
RAB33A, SIN3A, ALX3, LSM14A, MANSC1, SPDYE12, C12orf42, GPA33, EMP1, F8, FAAH, HJV, LSM14B, C6orf52, GABRB1, CLCN1, ASCL3, ADGRL4, MCM8, MYORG, KRTDAP, OLFML1, OTULIN, FERMT3, ZFP69,
PNCK, NUDT18, GP6, GABRD, RIPK4, ZNF816, ADGRE5, CSGALNACT1, FNDC10, ZPBP, DGKG, WNT9A, SLC35F4, SERPINE1, PNMA8C, WDR47, SEZ6L, EXOSC10, ZNF540, ADAMTS9, RPGRIP1, TRPC7, DPYSL4, ETV2, GNRH1,
HBZ, CYP39A1, ISM2, LAYN, KCNV2, TENT5D, RERG, SERHL2, IL4I1, CSTPP1, SMPD1, UNC5B, KLRF1, C22orf15, SPHKAP, HINT1, CNTNAP3C, CFAP100, EDA, C17orf114, SRFBP1, PRAP1, ZNF70, ZNF841, VMP1,
SH2D4B, DHRS2, DNAH8, PCNX3, VPS53, LTA, ANGPT1, FBLN1, LDB2, EPS8, IFT54, MSANTD1, KEL, CD70, ART1, UBE3B, PCDHGB5, PILRA, PNLIPRP2, RASSF7, CASKIN1, CALM3, PLCB4, DNAJA4, SLC34A2,
PROSER2, LDHAL6A, HRH2, DMPK, RNF148, SPINK2, P2RY12, SLC37A2, GABBR2, STRADB, CFAP73, SELENOP, ITIH4, FAM110D, HYPK, RUNDC3A, FSIP1, CFAP58, DUSP15, FAM184A, GPRC6A, FAM133A, KLB, OR1B1, GSG1L,
DERA, XCL1, ZNF664, ZNF343, MS4A5, CLCNKB, H4C11, KCND1, RBPJ, ENTREP2, GDF5, GABRA4, CDH10, SIGLEC7, LPXN, ENKUR, ACTA2, CPNE2, ALS2CL, LRRN1, SYCP1, PCDHGA6, SURF6, NMUR1, SLF1,
ARF1, H2AC4, EMCN, KCNK7, CFAP126, THBS2, MARCHF8, CYSRT1, H4C14, PRSS50, EMILIN1, DNALI1, NCF2, TMEM265, PCDH15, VEGFC, CD6, SPMIP9, SERF1A, GOLGA8A, LYG1, TTLL2, XNDC1N, KANTR, WNT8B,
UBA7, CCM2L, PLCG1, PZP, SMIM10, CYP2B6, GPATCH3, INHA, C5orf47, PTGER2, C16orf86, ADPRHL1, NPIPA9, C2CD3, HTR3E, TRPV3, YDJC, LAPTM4B, BMF, STMN4, TECPR1, CRYGA, DUSP18, RP1L1, SMPDL3A,
DAW1, GAS2L1, BBOF1, MPPE1, CYC1, BTBD19, CHMP4B, ADAM20, IDNK, DLG2, COX6B1, EBF3, ITGB1BP2, SMARCA2, S1PR3, LGR5, CTDSPL2, CCDC196, HSD17B2, SFXN1, ARHGEF6, PCSK1, REEP1, ZNF320, DPPA3,
DDX43, AGER, LURAP1L, GDF15, H3C7, C16orf78, MMP21, DKKL1, P2RX5, IREB2, UNC93A, CIMAP3, EOLA1, GALNS, NAT1, OR2A1, SIRAL2, MCM9, TNFAIP6, SOX30, KCNJ10, SAMSN1, MYOM3, CCN5, PTAR1,
KLK11, TMEM139, DIO1, C4orf50, RAD21L1, CELF6, GPR183, MAP2K7, GNG11, TSSK4, H4C13, REEP4, EGFL6, SLC3A1, TMED3, LCAT, CASP4, TOX2, SORBS3, IL1A, TMEM81, SHISA7, NUMA1, SGSH, NR4A3,
MRPL47, LHX6, ZNF732, GH2, USP27X, UFSP1, MUC4, ARL11, CLEC4D, GFRA2, TMEM74B, VN1R1, PAX7, LIMS2, SAXO4, SLC48A1, CFAP221, TBC1D26, MAPK4, GRID1, IGSF10, PIWIL4, TMPRSS13, FAM228A, NRL,
AARD, EPN3, CCP110, ZNF211, ADAMTS5, ADAM23, MIS12, MEP1A, SELENOT, TMEM154, ZNF468, CIAO3, KAT2B, NPHP4, FBXO32, PLAAT5, ZBBX, KYNU, FMO1, PGBD2
